Organism: Homo sapiens
Source: Harmonizome dataset Tahoe Therapeutics Tahoe 100M Perturbation Atlas
Set type: drug perturbation
Association: gene-drug perturbation associations by differential expression of gene following drug perturbation
Measurement: gene expression by RNA-seq

Increased expression (100):
AKAP12 MT2A PM20D1 PLOD2 HSP90AB1 IGFBP3 KTN1 ELL2 GOLGA4 WAC ITGA2 ERRFI1 P4HB RPS12 STC1 VMP1 RPS6 KIF5B RPS2 BASP1 RPS8 MSN NFAT5 SMURF2 MCL1
STAT3 PDIA3 CSNK1A1 PRRC2C FLNB GPRC5A LOC102724023 ITCH P4HA1 IL6 LAMC2 LRRFIP1 TOP1 RBM25 SETD5 PHLDB2 HNRNPU PPIG DOCK5 RABGEF1 CTNNA1 CHD1 TMF1 RPL37A PLS3
NEMF SLMAP DHRS7 BAIAP2L1 JMJD1C CLU CDCP1 RICTOR NR4A2 TPR H1-2 CYP24A1 ZEB1 RASSF8 SERPINE2 ABL2 EIF3A UGCG PIP5K1A GFPT1 FAM107B HLA-B PNN PUM2 SRRM1
PUM1 DDX24 PYGL SOS2 ARID4B PSMA7 TERF2IP BCAR3 BNIP3 MLLT10 RBM6 PTBP2 SLC2A3 SUPT16H ANXA5 SRSF11 NEK7 TASOR2 MAP4K4 IBTK TENT5A ARIH1 BTG1 SNX14 KIF13A

Decreased expression (100):
TMSB10, TXNRD1, FTL, THSD4, HNRNPA2B1, FTH1, SLC38A2, PKM, ROBO2, IGF2, DYNC1H1, BICC1, RPL19, NQO1, PABPC1, RPL4, RPS4Y1, SHANK2, RAD21, TFPI2, CMIP, VIM, PTMA, EFNA5, THBS1,
CYP1B1, SRGAP1, ANXA2, ITGB1, YBX1, ADGRG6, AHNAK, USP34, ATP5F1B, HSPA5, RPL35A, FGB, DENND4A, LOC112694756, TMEM123, FLNA, APP, MKLN1, FNDC3B, DDX5, CSGALNACT1, NEGR1, DST, UTRN, EIF3H,
SLC7A11, TTC28, PTK2, GLIS3, GNAS, ASPH, VPS13B, ANKRD28, YWHAZ, RPS21, RPS5, HNRNPH1, SCD, CXCL8, XRCC5, EGR1, ACTG1, CYRIB, KCNQ5, MTHFD1L, ECT2, BIRC3, RPL23, KHDC4, PFN1,
EEF2, UBASH3B, SEMA3A, BABAM2, RPL7, FAM168A, FGG, RPS24, OSMR, TBL1XR1, CNOT1, ASAP1, AK1, AHR, EEF1D, DOCK4, OLA1, MYL12B, SVIL, LMNA, IGF1R, FKBP10, HSP90AA1, RNF213, NPR2

Gene list: Azithromycin (hydrate)_NCI-H2030
Azithromycin (hydrate) perturbation in NCI-H2030 cell line (Tahoe Therapeutics)
